Gene set: Jarid2 Acting Polycomb Repressive GSE60808 1
Species: Mus musculus
Database: Enrichr library RNAseq Automatic GEO Signatures Mouse
Study: GSE60808
Set type: genes differentially expressed between conditions of a GEO RNA-seq study

Up-regulated or higher (250):
Trib2, Ccr9, Slc35d3, Plekhg3, Dhrs13, Afmid, Kif1c, Gfod1, Arap2, Il4ra, Foxred2, Pik3c2a, 5031439G07Rik, Il1r2, Efcab9, Slc16a2, Ikbke, Hsbp1l1, Lpin1, Bcl11b, Unc45a, Gm13378, Fbxw4, Nhsl3, Mras,
Spry2, Ccdc116, Ppm1m, Pax5, Chst10, 4933427D14Rik, RP23-218K15.5, Tsacc, Rasa4, Bnip5, Elmod3, Tiam2, Abca3, Adck2, Foxp1, Slc9a9, Siglecg, Kif17, Pgap6, Tlr5, Zfp703, Zfp503, Tmem82, Cdk5rap1, Smad7,
Icos, Ugt1a7c, Ube2h, Klra4, Gm8891, Cables1, Acaa1a, Krt80, Hoxa6, Klri2, Trbc1, Plag1, Col20a1, Fam110d, Cisd3, Snx20, Acot3, Fam221a, Zfp783, Selenon, Tead3, Lpcat1, Itpk1, Ddit4l, Acot1,
Daam2, Rab3a, Pitpnm2, Slc25a24, Lrsam1, Hmga2, Ano10, A630073D07Rik, Plekhb2, Ssbp3, Bahcc1, RP23-92D22.3, Wdr35, Thra, H2ac10, Cfap119, Zbtb7b, Pde2a, Klrd1, Stk10, Mest, Pate2, Syde1, Per2, Rtkn,
Tspan9, Igf2bp3, Chchd7, Ocel1, Pbx2, Sema3d, Rhoc, Pou6f1, Gm15793, AI661453, Tmc8, Fam234b, Klc4, Sh2d2a, Pxn, Ptpn13, Pik3r2, Camk1d, Sorcs2, Psg29, Tmem273, Pira2, Gpr18, Ccdc61, Rxra,
Cyb5rl, Angptl2, Plxdc2, Klra8, Haao, Wdfy2, Tmem51, Cry2, Gm4735, Mmp16, Gm14401, Abr, Gm5288, Klrc1, Stard10, Cd44, Ctnnd2, Rhob, Sdc1, Cd82, Slc4a2, Gm8924, Lima1, Klra13-ps, Il20ra,
Peli2, Wfdc17, Galm, Shisa8, Fam43a, Phyh, Btbd16, Adam15, Wdr54, Smad3, C8a, Tst, Ugt1a6a, Il2rb, Lrrk1, Dcdc2b, Hlx, Igf2r, Alpk2, Synj2, Nfix, Ighv1-23, Tex264, Arl5c, Mboat7,
Gm10693, Lrrn3, Nthl1, Plekhn1, Cercam, Prxl2c, Slc18b1, Vstm5, Dsp, Hcn1, Zdhhc8, Hnf4a, Man1c1, Gypc, Ell2, Cd37, Abcb9, Anxa11, Acot4, Scpep1, Mxi1, Ssc4d, Mtss1, Scn1b, Jdp2,
Itgb5, Ptger2, Stab2, Adrb2, Spef2, Ncor2, Septin4, Vipr1, Unc119b, Meis3, Baiap2, Ddx4, Gria2, Acot8, Dlgap4, Pex6, Slc29a1, Peg10, Itsn1, Adcy9, Chl1, Gpr84, Gpr19, Cyp27a1, Shld1,
2310034G01Rik, Paox, Impdh1, Limd1, Pip4k2a, Cdc42bpg, Pomgnt2, Spata13, Ltbp3, Cxcr3, Emid1, Tmie, Tns3, Polg, Zfp853, Ext1, Paqr5, P2rx1, Trgc1, Tns1, Gpr132, Magi1, Sgk1, Slc18a1, Pacsin1

Down-regulated or lower (250):
Zfp111, Zfp462, Deptor, Cpne9, Cdon, Dach1, Glb1l2, B3galt1, Nt5c3, Iigp1, Pak6, Nanos1, Stk39, Gucy1b1, Znf41-ps, Slco2a1, Echdc2, Cavin2, Spaca1, Tmod3, Gm43802, Apol9b, Nsg1, Amdhd1, Mpzl1,
Pdgfd, Ndn, Il6, Nipa2, Akr1c12, Adgrl2, Pde5a, Ifit2, Slamf1, Rbl1, Ube2v2, Cd200r4, Tmod1, Clec1a, Reep2, Slc6a15, Tek, Gm15846, Cdca7, Zfp987, Clstn3, C7, Mamld1, Pank1, Eda2r,
Tmbim7, Gnptab, Ffar2, Desi2, Ufsp1, Fzd1, Ajuba, Luzp1, Tnik, Ppic, Gpc3, Skp1, Zfp992, Ca13, Stard4, Mex3b, Fzd8, P3h2, Epha4, Spag17, Rgmb, Agbl2, Tcaf1, Slc39a10, AC125149.3,
Fcer1a, Lama5, Cadm3, Col1a2, Cggbp1, Tnfrsf25, Tmem132a, Gja1, Tjp1, Gata2, Kcnc3, Cplx2, Ipo11, Cd9, Eif1a, Pcyt1b, Axin2, Mpp2, Nectin1, Pla2g4a, Adgrl1, Trnt1, Kif21a, Shtn1, Zdhhc2,
Polr1e, Tfr2, Ninl, Dusp3, Mpdz, Slfn9, Heatr5a, Gm15452, Cbfb, Zswim5, Ralgps2, Gm6565, Ifi47, Tceal8, Tcaf2, Scarf1, Cerkl, Rapsn, Mlf1, Aif1l, Abracl, Them7, Pcdhb5, Stau2, Snx7,
Ecm1, Gm28041, Ms4a2, Phactr1, Peg12, Aldh1a1, Enpp4, Gm12250, Tspan17, Vash2, Vopp1, Apoe, Gm10330, Iigp1c, Rbpms2, Fads2, Pgap4, Fabp5, Prune2, Tbc1d8b, Rprd1a, Pmaip1, Klhl23, Bend4, Rab27b,
Fbln1, Fads1, Tgfbr3, Hyal3, Zfp982, Tax1bp1, Sptbn4, Trappc13, Atxn7l3b, Gm14295, Lamb2, Myo19, Irf6, Ccl9, Phf11d, Smim40-ps, Jarid2, Gspt2, Pabpc4l, Adgrg7, Cd55, Als2, Fgf3, Jag1, Bex4,
Plcd3, Sdk2, Pdk3, Mcf2, Mtf2, Muc13, Zfp1008, Adam10, Ripor1, Fbxo40, Gm6430, Galnt3, Dll1, C1qtnf6, Ranbp17, Aspa, Cd200r2, Galnt6, Sdc2, Gp1ba, Nsf, Robo3, Pde3b, Xkr6, Klhdc10,
Ltbp4, Insrr, Atp8b5, Pawr, Dlg5, Tmem64, Radx, Gm12185, Arhgef15, Sdsl, Heatr3, Hells, Hs6st2, Neo1, Ackr1, Bex2, Slc24a5, Ripor3, Or2v1, Pitpnc1, Gcnt4, Cxcr1, Svep1, Phlda2, Unc5a,
Arxes2, Apold1, Perp, Bco1, Zfp1003, Gm8172, Spire2, Abca8b, Spmip7, Zcchc14, Plscr2, F2r, Agmo, Pbx3, Nexn, Fmn2, Stil, Itga6, LHFP, Clec4e, Tmem98, Cd48, Hmgcs1, Eps8, Clca3a1
